Organism: Homo sapiens
Source: Harmonizome dataset CMAP Signatures of Differentially Expressed Genes for Small Molecules
Set type: small molecule perturbation
Association: gene-small molecule associations by differential expression of gene following small molecule perturbation
Measurement: gene expression by microarray

Increased expression (99):
OPA3, CACTIN, DOK1, BTBD7, NFKBIB, FAM184A, LIME1, TNFAIP1, SNAPC3, TAFAZZIN, ZYX, UPF1, MARK4, TAF9B, MLF1, CDC25C, DST, EPN2, TAF4B, LRRC49, PDPR, HOMER3, HDAC11, RAB11B, SZRD1,
OLFML2A, RASSF1, LRRC37A3, KIF3C, PPP2R1A, FKBP5, CEP162, SERPINA1, HDLBP, DACH1, DIO2, DDX17, RECQL5, FBXO9, CEP63, VASH1, PIP5K1A, UTY, SIK2, GLYR1, HMOX1, CREBZF, B3GALT4, TMED7, SH3BP2,
PER1, NEK1, FBLN1, DSC2, LYST, COBLL1, TMT1A, SIGLEC6, GPR35, PDLIM7, TTC38, STMN1, RHPN1-AS1, N4BP1, CTH, NOTCH2, TRIP11, PPM1F, ZNF862, ZNF34, ZBED4, DDX3X, PARP12, HDAC4, LPCAT3,
ATP9A, ZNF609, LRRC20, TMCC2, NPR2, CD58, TAF1, TMEM242, SOCS2, DGCR11, STAG3L4, TM2D1, SYBU, IFIT1, ST7, H2AC14, STK4, CEP164, NOP16, APC, UTP25, ZNF350, RSL1D1, TAF13

Decreased expression (97):
- JADE1 (jade family PHD finger 1)
- BTF3P11 (basic transcription factor 3 pseudogene 11)
- RFNG (RFNG O-fucosylpeptide 3-beta-N-acetylglucosaminyltransferase)
- CFAP44 (cilia and flagella associated protein 44)
- UBQLN4 (ubiquilin 4)
- TRPM4 (transient receptor potential cation channel subfamily M member 4)
- MUM1
- FAM222B (family with sequence similarity 222 member B)
- DYNC2I1 (dynein 2 intermediate chain 1)
- FURIN (furin, paired basic amino acid cleaving enzyme)
- SPATA20 (spermatogenesis associated 20)
- CNNM4 (cyclin and CBS domain divalent metal cation transport mediator 4)
- FHOD1 (formin homology 2 domain containing 1)
- GALNT14 (polypeptide N-acetylgalactosaminyltransferase 14)
- PRICKLE3 (prickle planar cell polarity protein 3)
- ZMAT5 (zinc finger matrin-type 5)
- IDI2-AS1 (IDI2 antisense RNA 1)
- MAPKBP1 (mitogen-activated protein kinase binding protein 1)
- C1orf216 (chromosome 1 open reading frame 216)
- GBP2 (guanylate binding protein 2)
- CPAP (centrosome assembly and centriole elongation protein)
- GUCY1B2 (guanylate cyclase 1 soluble subunit beta 2 (pseudogene))
- RPS6KA4 (ribosomal protein S6 kinase A4)
- ZNF778 (zinc finger protein 778)
- DENR (density regulated re-initiation and release factor)
- CDK20 (cyclin dependent kinase 20)
- DUSP8 (dual specificity phosphatase 8)
- PER3 (period circadian regulator 3)
- IMPACT (impact RWD domain protein)
- INF2 (inverted formin 2)
- MFHAS1 (multifunctional ROCO family signaling regulator 1)
- ZNF639 (zinc finger protein 639)
- SMPD2 (sphingomyelin phosphodiesterase 2)
- TMPRSS3 (transmembrane serine protease 3)
- FCHO1 (FCH and mu domain containing endocytic adaptor 1)
- PPOX (protoporphyrinogen oxidase)
- EVPL (envoplakin)
- ACYP1 (acylphosphatase 1)
- RFTN1 (raftlin, lipid raft linker 1)
- TEX30 (testis expressed 30)
- MANBA (mannosidase beta)
- PTPN9 (protein tyrosine phosphatase non-receptor type 9)
- ZFP69B (ZFP69 zinc finger protein B)
- ZNF324 (zinc finger protein 324)
- GLI3 (GLI family zinc finger 3)
- LMNB1 (lamin B1)
- WDR19 (WD repeat domain 19)
- LOC100272216
- PTPRU (protein tyrosine phosphatase receptor type U)
- BAHD1 (bromo adjacent homology domain containing 1)
- C9orf40 (chromosome 9 open reading frame 40)
- ARHGEF16 (Rho guanine nucleotide exchange factor 16)
- TNK1 (tyrosine kinase non receptor 1)
- LRP3 (LDL receptor related protein 3)
- LY6D (lymphocyte antigen 6 family member D)
- FBXW7 (F-box and WD repeat domain containing 7)
- LOC390998
- NAA38 (N-alpha-acetyltransferase 38, NatC auxiliary subunit)
- CNNM1 (cyclin and CBS domain divalent metal cation transport mediator 1)
- PUS1 (pseudouridine synthase 1)
- DDX54 (DEAD-box helicase 54)
- ZNF668 (zinc finger protein 668)
- ZSCAN9 (zinc finger and SCAN domain containing 9)
- BCL11B (BCL11 transcription factor B)
- TLN1 (talin 1)
- SLC46A3 (solute carrier family 46 member 3)
- USP27X (ubiquitin specific peptidase 27 X-linked)
- CUL9 (cullin 9)
- KLF11 (KLF transcription factor 11)
- TRPC4AP (transient receptor potential cation channel subfamily C member 4 associated protein)
- KRCC1 (lysine rich coiled-coil 1)
- ANXA2P3 (annexin A2 pseudogene 3)
- MITF (melanocyte inducing transcription factor)
- EDC3 (enhancer of mRNA decapping 3)
- LYPLA2P1 (LYPLA2 pseudogene 1)
- KAT2A (lysine acetyltransferase 2A)
- PLEKHO1 (pleckstrin homology domain containing O1)
- ABLIM3 (actin binding LIM protein family member 3)
- TNRC6B (trinucleotide repeat containing adaptor 6B)
- ZNF227 (zinc finger protein 227)
- THNSL1 (threonine synthase like 1)
- THAP1 (THAP domain containing 1)
- TRMU (tRNA mitochondrial 2-thiouridylase)
- CLCN5 (Cl-/H+ antiporter 5)
- MXD3 (MAX dimerization protein 3)
- FOXJ2 (forkhead box J2)
- SKIC2 (SKI2 subunit of superkiller complex)
- KMT5A (lysine methyltransferase 5A)
- AUH (AU RNA binding methylglutaconyl-CoA hydratase)
- EHHADH (enoyl-CoA hydratase and 3-hydroxyacyl CoA dehydrogenase)
- TUBA3C (tubulin alpha 3c)
- PNKP (polynucleotide kinase 3'-phosphatase)
- RECQL4 (RecQ like helicase 4)
- SGK1 (serum/glucocorticoid regulated kinase 1)
- HOXC10 (homeobox C10)
- ZNF767P (zinc finger family member 767, pseudogene)
- MACO1 (macoilin 1)

Gene list: metanephrine-5334
